Gene set: BRD-A10420615_-666_HEPG2_6.0_h_10.0_um
Species: Homo sapiens
Database: Harmonizome dataset LINCS L1000 CMAP Signatures of Differentially Expressed Genes for Small Molecules
Set type: small molecule perturbation
Association: gene-small molecule associations by differential expression of gene following small molecule perturbation
Measurement: gene expression by L1000 assay

Increased expression (50):
- HPGD (15-hydroxyprostaglandin dehydrogenase)
- ASNS (asparagine synthetase (glutamine-hydrolyzing))
- CLC (Charcot-Leyden crystal galectin)
- JCHAIN (joining chain of multimeric IgA and IgM)
- SEL1L (SEL1L adaptor subunit of SYVN1 ubiquitin ligase)
- DDIT4 (DNA damage inducible transcript 4)
- HSPA13 (heat shock protein family A (Hsp70) member 13)
- SEMA3C (semaphorin 3C)
- PHGDH (phosphoglycerate dehydrogenase)
- IGKV4-1 (immunoglobulin kappa variable 4-1)
- GARS1 (glycyl-tRNA synthetase 1)
- NTRK2 (neurotrophic receptor tyrosine kinase 2)
- HLA-DQA1 (major histocompatibility complex, class II, DQ alpha 1)
- CEMIP (cell migration inducing hyaluronidase 1)
- AARS1 (alanyl-tRNA synthetase 1)
- AZGP1 (alpha-2-glycoprotein 1, zinc-binding)
- IGKV1-5 (immunoglobulin kappa variable 1-5)
- NUCB2 (nucleobindin 2)
- KRT23 (keratin 23)
- EPRS1 (glutamyl-prolyl-tRNA synthetase 1)
- HERPUD1 (homocysteine inducible ER protein with ubiquitin like domain 1)
- SRPRA (SRP receptor subunit alpha)
- WIPI1 (WD repeat domain, phosphoinositide interacting 1)
- SLC35B1 (solute carrier family 35 member B1)
- MANF (mesencephalic astrocyte derived neurotrophic factor)
- SLC7A1 (solute carrier family 7 member 1)
- EDEM1 (ER degradation enhancing alpha-mannosidase like protein 1)
- SLC7A11 (solute carrier family 7 member 11)
- GFPT1 (glutamine--fructose-6-phosphate transaminase 1)
- EIF4EBP1 (eukaryotic translation initiation factor 4E binding protein 1)
- SCGB2A2 (secretoglobin family 2A member 2)
- DNAJB9 (DnaJ heat shock protein family (Hsp40) member B9)
- LIMCH1 (LIM and calponin homology domains 1)
- ATF4 (activating transcription factor 4)
- YARS1 (tyrosyl-tRNA synthetase 1)
- MTHFD2 (methylenetetrahydrofolate dehydrogenase (NADP+ dependent) 2, methenyltetrahydrofolate cyclohydrolase)
- FNDC3B (fibronectin type III domain containing 3B)
- SCD (stearoyl-CoA desaturase)
- DDIT3 (DNA damage inducible transcript 3)
- FZD7 (frizzled class receptor 7)
- UFM1 (ubiquitin fold modifier 1)
- HLA-DQB1 (major histocompatibility complex, class II, DQ beta 1)
- CXCL13 (C-X-C motif chemokine ligand 13)
- TAX1BP1 (Tax1 binding protein 1)
- 1060P11.3
- GLRX (glutaredoxin)
- MBNL2 (muscleblind like splicing regulator 2)
- ATF3 (activating transcription factor 3)
- NIBAN1 (niban apoptosis regulator 1)
- ASPH (aspartate beta-hydroxylase)

Decreased expression (28):
ADD3 C2CD2 CA12 CD24 CD34 CLU CRIP1 CRYAB CXADR DLK1 FHL1 GJA1 HOMER1 HPRT1 HSPA1A ID1 ID3 KLK11 LOC100505650 MMP12 MXRA7 PTGDS PTGER4 PUDP S100A10
TFPI2 WFDC2 ZNF586
